GSE184892 7 V 1 TREHALOSE HUMAN
Homo sapiens, Enrichr library RummaGEO DrugPerturbations 2025

Study: GSE184892
Set type: genes differentially expressed after treatment with a drug or compound
Resource: https://rummageo.com/

Up-regulated or higher (816):
SEPHS1, GNAI1, ESRRA, OASL, DDX3Y, CNIH4, OMP, ANGPT2, ENG, HMGXB3, MARCKSL1, WASHC2C, RPRD2, BORCS6, ZBED1, PGP, TMEM171, RERE, SKIL, PPARGC1A, KCNE4, SREK1, ZNF768, PEG10, IFFO2,
ITPKB, SLTM, DEPDC7, AZU1, TGFBR3, CCND3, CCN2, ATP6V1A, IMPA2, SLC35G2, AP1G2, CSF1, M6PR, LUZP1, ZBTB20, MPP7, ZDHHC7, AMPH, PPP1R10, ZNF384, TOX4, NUDT9, SESN1, CTNNBL1, KDM1B,
NDRG3, SLC44A1, ID2, PALB2, LURAP1L, ATP11C, MRPS34, AOPEP, TSC22D4, KAT2A, KDELR2, NR1H2, BAMBI, HERC5, H2BC11, RNF145, KHDC1, C8orf76, CWF19L2, GLUL, SUCLA2, PICK1, ZNF425, ADCY8, ARL10,
UBE2Q1, ISYNA1, PIK3R3, PPME1, SOD2, ENPP4, CD163L1, FAM167B, TCF12, MINPP1, SCN3B, PLEKHA5, SORT1, HIPK2, SLC3A2, DOCK4, GPR85, TRPS1, TACSTD2, PRPSAP2, ZNF561, UBR4, EXOC8, NPAS2, SLC25A45,
COASY, PITX2, TMEM245, CRIM1, KHDC4, KL, SHFL, SIPA1L1, TRPC4, PAQR5, GLMP, SEC14L2, GPS2, NEFM, SEMA6D, TRIM5, SYNJ1, CASP12, ETS1, HIF1A, ATP6V0B, ZNF30, TMEM70, SELPLG, KANSL3,
SEC14L1, CARD6, RALGPS2, MINDY1, CNN3, ADORA2A, JUP, PLOD2, MXI1, GDE1, PINK1, PXYLP1, SH2B3, TRIP12, S1PR3, MAST4, GPR35, B4GALT5, FGF13, TNNC1, MDGA1, SEC11C, RNF6, SPAG1, POLRMT,
METTL13, KIF13A, ZSCAN12, CYB5A, FUT8, KRT17, PRRX1, WASHC2A, AFF1, MAPKAPK2, SLCO4A1, SDCBP, SLC39A8, AMOT, HSD3B1, ZDHHC14, USP4, OGFRL1, POPDC1, ATP1B3, ACSS2, AKR1C3, NETO2, ICAM1, RNF215,
CNNM2, KLHL5, PPP6R1, SAMD4A, HNRNPH3, ST8SIA1, THYN1, CTC1, RASSF3, NRG1, PPP2R3B, RUFY1, PCDHGA12, CHMP7, ZFHX2, CNNM1, BMS1, GNPDA1, C14orf132, TMEM143, ACKR4, POLGARF, SMUG1, PLPP1, MCOLN1,
PLIN2, TMEM184C, ZNF106, ATN1, TGFB2, CCN4, BTBD10, UBA5, GBA2, LRRC37B, ABL2, PGAP4, ITGA4, LUC7L, SLCO3A1, CAPN5, ATP6V0A1, EIF4A3, PLSCR4, SYNPO, GRAMD2B, STAT3, BMAL1, ITGAV, ITPRIP,
PGF, CHPT1, SLC4A11, BCL2L11, IER5, SLC12A2, UBE2H, HPCAL1, IGF2R, CACNA1E, COX17, NPTN, SNX27, CEBPD, GET4, USP53, ABHD2, CYLD, GNPTAB, DPYSL3, PFKFB3, PROX1, SEC23B, SPHK2, WDR1,
STOX1, PHKA1, NKAPL, CFAP161, SAFB2, SLC12A6, PPP4R3A, ZNF585B, STK4, ST6GALNAC6, GLS2, ZFPM1, CDC42EP4, INA, PRR5L, GRAMD1B, ATP13A2, NUDCD2, TPBG, MTR, IL1R1, HSPB2, EHMT2, FRAS1, IRAK2,
MYO18A, FOCAD, ACP6, TYSND1, USP19, SLC2A6, BBS2, IP6K2, FRY, MLLT3, LDHA, ZNF646, MAPK7, DUSP12, ZNF622, ISG15, RASSF8, ZBTB38, LAMA4, ADGRA3, EPHX1, LGR4, NEFL, TANC1, SLC9B2,
NADK2, S100A4, NABP2, UCP2, ABRAXAS2, DDRGK1, HCFC1R1, CPNE8, BMP4, IQCN, PAPPA, FOXN3, SMG5, HNRNPLL, PENK, RAB5IF, DNAAF11, OSTM1, SPACDR, RELL2, TGFB1, ARHGEF11, ID3, ANKRD42, TMEM38A,
PDE4DIP, FBXL19, TET1, DDX23, WNT5A, PCLO, SLC22A14, LIMA1, FAM24B, SART3, CCDC69, TMX4, SMCR8, PREB, PPP2CB, RNF24, DRGX, SH3KBP1, SLC29A2, MPV17L2, CYB561A3, PATZ1, CRTAC1, ASB6, DUSP10,
RCAN1, FTSJ3, NDFIP2, NAT8, CERT1, PTMS, EIF2B2, PNMA8A, RHOJ, AEN, FURIN, KLHL21, NRP2, ABCA3, NCOA7, ERVK3-1, ACKR3, MSANTD3, THAP11, TEX2, DHX32, LSG1, VDAC2, MRPS6, CYSTM1,
CAVIN2, CAB39L, TMEM102, PCDHAC1, MYO1E, MLST8, SLC2A1, ZSWIM8, DZIP1L, PIGV, SLC45A3, PODXL, TBC1D4, CLN3, LAMA1, UPF1, DOCK10, DSE, HS6ST1, AKR1C1, PMCH, NCOA3, HSPA1A, PEBP1, SOCS2,
TBC1D16, ARMC9, FILIP1L, CLEC2A, CLPB, CLSTN3, CTSK, NHLRC1, BDKRB1, CDCP1, RAB9A, MANF, ATOH8, MIB2, GPER1, MAPRE2, DCAF17, MRTFA, XPO1, MKLN1, PRKD2, ARHGAP9, MPZL1, SMG7, FAM43B,
SLC16A13, CABLES1, AMPD1, CCDC126, PRXL2A, LRRN3, LOXL2, PSD4, NICN1, TOR1AIP1, WHRN, NCKAP1, MAFA, SNX16, MED23, SFRP2, RDH10, HSPA2, BDNF, RFTN2, DOK3, IFIT2, DDB2, MCC, CCPG1,
MT2A, TFPI2, CDK11B, ZBTB18, ETV6, CDPF1, FMNL3, PPT1, RBM19, TMEM63A, SNAP47, SLC25A11, CCAR1, DIXDC1, EGFL7, KIAA0930, ELL2, ST8SIA6, CDH11, IPO13, PTBP3, ANKRD50, DHX30, MICA, ATP6V1D,
SLC35F2, TAC4, AP5B1, SCAND3, PGRMC1, PDLIM5, PYGO2, STK17A, IER3, AGPAT5, TRIM22, PHLDA3, SASH1, CBX4, ABCF1, TRIM21, RAB3IL1, UVSSA, SPECC1L, PDCL3, GAL3ST4, ERCC3, KIF3C, TOR1A, RNASE3,
WDR24, TADA3, SLC20A1, TRAPPC10, WNK1, COL4A1, PHC1, PTGER3, PLPP3, ZGPAT, TANC2, UNC45A, ACADVL, PNLDC1, OSBPL3, ADRM1, MC1R, OTUD7B, COBLL1, NPC1, POTEC, ELAC2, DDIT4L, COQ10A, WDR27,
TTC13, LEMD2, TMT1A, NIPAL3, PCDHB16, LAYN, TNFRSF10A, PRSS35, CCDC169, ITGA1, PIGQ, MYCBP2, PHETA1, TLR6, NAPG, NCOA1, SLC39A6, HS3ST3B1, CHMP6, ACTA2, CLCN7, SDR39U1, ZFYVE26, HTATIP2, MBNL2,
CPE, SYT12, STARD10, TNFRSF10C, CRYZ, GOLIM4, H1-10, ITGA2, DYNC1LI1, DSTN, DIRAS3, DHX34, PRRC2B, STAC2, ZFR, MIEN1, TLE1, EVA1A, AKR1C2, PAPSS1, ZNF668, NTN4, TLE4, PPM1D, ABCC10,
SPRYD4, CCDC85A, NUDT15, TACR1, SLC2A11, AGFG2, CXXC1, DAXX, SAMD12, PLAT, SLC25A35, ATP6V0C, GFPT2, MADD, IRF2BPL, ZNF775, PRRG1, C2CD3, GPR137, IFIT3, ZNF219, ERLN, RAPH1, BRD2, INSM2,
PLEKHO1, JAM2, RAB29, ZNF75A, TAFAZZIN, EID2, CLEC16A, PFKP, ID1, RAP2B, SNAPC3, DHRS3, IQCJ-SCHIP1, ADI1, IRS1, GLIPR1, FAM133B, ANKRD34A, FKBP4, CHORDC1, CEMIP2, BAX, CXCL12, TMEM33, TP53I3,
CARMIL1, ARHGAP31, GFOD2, SOX4, RHOG, CREM, CHRNB1, PPT2, RNF150, SLC6A15, ARG2, MAN2A2, STOM, PAQR8, COL3A1, PCIF1, PNPLA6, GDF15, SPECC1, H3C7, ST6GALNAC5, PIGO, GSPT1, POLR2A, TMEM158,
MRGPRF, NUAK1, INTS7, CABYR, TFIP11, AVPI1, KCTD2, ATP1B1, NDRG2, ST6GALNAC4, TOP3B, PAWR, SLC38A4, COMMD9, NEXN, RHBDD2, HECTD4, ALAS1, TRAF1, TSPAN6, USP54, APBA2, PMAIP1, ANKRD10, SMPD3,
FAM222B, NEURL4, PDHB, FMNL2, PLCE1, H1-0, ZRANB1, TBC1D9, ADAMTS1, LNX2, EVA1C, MRPL34, TBC1D2, ENAH, OSBPL11, UGDH, SNTB2, ZNF320, CHN1, SGK1, ALPK2, CHEK2, GBP2, GNE, ZNF300,
MECOM, MTOR, GBA1, FBXO22, USP24, SLC38A2, BYSL, ENOSF1, SCAMP3, QPCTL, PIP4K2C, CGNL1, SNX25, PLXNA2, PRDX1, DNAJA1, TPRA1, MRPS24, ZNF689, CARMIL3, PIP5K1A, STK26, BCAR3, POGLUT1, KLC3,
SRCIN1, HLA-B, F3, CTNS, PLS1, HMOX1, ARRB1, UPP1, EREG, CPLANE2, SLC4A2, SEMA5A, HTR7, RFX5, PALM2AKAP2, HSPH1, FBXL7, SLC27A4, IFIT1, MAP3K10, TTI2, ZNHIT3, MED18, CRYAB, MAP2K2,
NYAP1, BAZ2A, MALT1, TSPAN13, MYH15, ATG4A, SC5D, NUP93, RND3, PLK2, AHI1, PPP3CA, CDK12, TIMP3, DRAM1, TCERG1, TOMM40L, CCL2, SEL1L3, NFKBIB, FMN2, ATP6V0D1, GALM, ATP1A4, BHLHE40,
CYFIP2, MCF2, ITPR1, CC2D1B, FAM180A, RMC1, NAA40, TM7SF3, AP5S1, DPEP3, TNS3, PROC, SPRING1, GPNMB, BCL6, TMEM184B, BRME1, NPR2, SLC38A1, SLC1A3, STK39, ZBED3, EPHA2, TGFB1I1, H1-2,
MDM2, PGM2L1, PIDD1, SAMD9, SRSF11, ULK3, ABCC5, NINJ1, DENND4B, MICALL1, LRP12, HSPB8, H2AB2, PKIG, F2RL1, CCDC136

Down-regulated or lower (718):
AACS, AARS1, ABCA2, ABLIM1, ABLIM3, ACAD10, ACSL3, ACTR2, ADAM19, ADAM9, ADAMTSL1, ADAMTSL4, ADCY8, ADGRA2, ADIRF, AEBP1, AGRN, AHCY, AKAP12, AKT1, ALDH18A1, ALDH1L2, ALDH3B1, ALDH7A1, AMOTL1,
ANGPTL2, ANKRD13A, ANLN, ANP32B, ANTXR1, ANXA11, ANXA4, ANXA5, AP2A1, AP2A2, AP2M1, AP2S1, APCDD1, ARF1, ARF4, ARFGAP1, ARFGAP3, ARHGAP17, ARHGAP22, ARHGAP23, ARHGAP29, ARHGDIA, ARHGEF2, ARL6IP1, ARMCX3,
ARPC1A, ARPC3, ASNS, ASPH, ASPM, ASS1, ATAD2, ATF4, ATP2B4, ATP5MF, ATP8B2, ATP9A, AURKB, AXL, B4GALT2, BAALC, BACE1, BANF1, BASP1, BCAT1, BDKRB2, BIRC5, BNIP3L, BRK1, BTF3L4,
BUB1, BZW2, C12orf75, C6orf62, CALD1, CALM1, CALM2, CALM3, CALR, CAMK2N1, CAPN1, CAPZA1, CARS1, CASP4, CAVIN1, CAVIN3, CCDC8, CCDC80, CCDC85B, CCNA2, CCNB2, CCND1, CD109, CD44, CD59,
CD63, CD68, CD99, CDC20, CDCA2, CDCA7L, CDK2, CDK5RAP3, CDKN2A, CELF2, CEP55, CFH, CFL2, CIRBP, CKAP2, CKAP4, CLDN11, CLIC1, CLIP3, CMKLR2, COL11A1, COL13A1, COL15A1, COL16A1, COL18A1,
COL1A1, COL1A2, COL5A1, COL6A1, COL6A2, COL8A1, COLEC12, COLGALT1, COPA, COPB2, COPE, COPG1, COPZ1, COTL1, COX7A2, COX7A2L, CPNE1, CRAT, CRTAC1, CRYBG1, CRYL1, CS, CSNK1A1, CSPG4, CTDSP1,
CTDSP2, CTSC, CTTN, CUL7, CYB5R3, CYBRD1, CYGB, DAB2, DBN1, DCAKD, DCN, DDB1, DDR2, DDX39B, DDX42, DEK, DHDDS, DIRAS1, DIS3, DLGAP3, DLGAP5, DMPK, DOCK1, DRAP1, DTYMK,
DUSP15, DYNC1I2, DYNC2H1, ECI2, EEF1B2, EEF1G, EGR1, EHD2, EID1, EIF1, EIF1AX, EIF2S3, EIF3A, EIF4A1, EIF4B, EIF4EBP1, EIF4EBP2, EIF4G1, EIF4G2, EIF4H, EIF5AL1, ELFN1, ELOVL5, EMP1, ENPP2,
ENTPD6, ENTPD7, EPAS1, EPM2AIP1, EPRS1, EPS8, ERC2, ERGIC1, ESD, ESYT1, ETV5, EWSR1, EXO1, FADS2, FAM120A, FAM20C, FAM3C, FARP1, FARSB, FBLN5, FBN1, FBXO32, FGFR1, FGFRL1, FJX1,
FKBP10, FKBP9, FLOT1, FN1, FN3KRP, FOSL1, FSCN1, FST, FSTL1, FUS, GALNT2, GALNT6, GANAB, GARS1, GAS6, GDI2, GFPT1, GINM1, GJD3, GLG1, GNAI2, GNB1, GNB4, GNG12, GOLGA3,
GOLPH3, GPR107, GRB10, GREM1, GRID1, GSTM5, GSTO1, H2AX, H2AZ2, H3-3B, HADHA, HDAC5, HDLBP, HMGA1, HMGA2, HMGB2, HMGB3, HMGCR, HMGCS1, HMGN2, HNRNPA1, HNRNPA2B1, HNRNPC, HNRNPD, HNRNPH1,
HNRNPK, HNRNPL, HNRNPM, HSBP1, HSP90AB1, HSP90B1, HSPA5, HSPB6, HSPD1, IARS1, IFT88, IGDCC4, IGF2BP2, IGF2BP3, IGFBP3, IGFBP4, IGFBP6, IL17RC, IL6ST, IMPDH1, INSIG1, IQGAP1, IQGAP3, ITGA11, ITGA6,
ITGBL1, JDP2, JUN, KCNJ2, KCNMA1, KDELR2, KDELR3, KHDRBS1, KHSRP, KIAA1549L, KIF11, KIF14, KIF15, KIF18B, KIF23, KIF2C, KIRREL1, KLF6, KLHL9, KNL1, KPNA2, KPNB1, KREMEN1, KRT19, KRT40,
L1CAM, LAMA2, LAMP2, LARS1, LDLR, LGALS3, LHX9, LMAN1, LMBR1, LMF2, LMNB1, LMNB2, LMO7, LOC102724560, LOX, LOXL1, LOXL3, LPIN1, LRATD1, LRPPRC, LRRC59, LTBP3, LTBP4, MAGED1, MAGED2,
MAGT1, MAMLD1, MAP1B, MAP3K20, MAP4, MAP4K4, MAPK1, MATN2, MBNL3, MCL1, MCM7, MDH2, MED13L, METTL9, MICAL2, MICOS10-NBL1, MKI67, MKNK2, MLPH, MMP12, MOB1A, MORF4L2, MOXD1, MRPL13, MSRB3,
MTHFD2, MTMR1, MTSS2, MVP, MXRA5, MXRA7, MXRA8, MYADM, MYH10, MYLK, MYO1E, MYO5A, NAALADL2, NACA, NAP1L1, NCAPD2, NCS1, NDEL1, NDUFS5, NEGR1, NEK2, NES, NFASC, NFATC4, NFIX,
NIBAN1, NIPSNAP2, NOTCH2, NPM1, NPTX1, NQO1, NRN1, NSD2, NSMF, NT5E, NTSR1, NUCKS1, NUF2, NUMBL, NUP160, OGA, OXCT1, P4HA2, P4HB, PABPC1, PABPC4, PACS1, PAMR1, PAPOLA, PARP4,
PARVA, PBK, PBX2, PCBP2, PCDH18, PCDHGC3, PCK2, PCOLCE, PDCD5, PDIA4, PDIA6, PDLIM2, PDPK1, PDXK, PDZD11, PFDN5, PFKL, PFN2, PHF19, PHGDH, PHLDA1, PIEZO1, PIP4K2A, PITHD1, PLAU,
PLD2, PLD3, PLEKHA4, PLEKHO2, PLTP, PLXNB2, PLXND1, PM20D2, POFUT2, POLD2, POLR2E, POLR2L, PPDPF, PPIA, PPIB, PPP1CC, PPP1R15A, PPP2R3A, PRC1, PRKCA, PRNP, PRPF8, PRR11, PRSS23, PSAT1,
PSMB1, PSMC3, PTP4A2, PTPRF, PTPRS, PXDC1, PXDN, PXK, PXMP2, PYCR1, QSER1, RAB2A, RAB31, RACK1, RAI1, RAN, RASA3, RBFOX2, RBM3, RBMS1, RBMX, RCC2, REEP3, RER1, RGMB,
RHOA, RHOC, RHOQ, RIN1, ROBO2, RPL10A, RPL12, RPL13A, RPL14, RPL15, RPL17-C18orf32, RPL18A, RPL22L1, RPL23, RPL26, RPL27A, RPL29, RPL3, RPL30, RPL35A, RPL4, RPL5, RPL6, RPL7, RPL7A,
RPL8, RPLP0, RPN2, RPS14, RPS2, RPS23, RPS24, RPS3, RPS3A, RPS4Y1, RPS6, RPS6KA2, RPS6KA4, RPS8, RPSA, RRAS, RRBP1, RRM1, RRM2, RTL8C, RTN4, RUVBL2, S100A10, S100A13, SACS,
SAR1A, SARS1, SBF2, SCFD2, SCGB1D1, SCN8A, SDC4, SEC16A, SEC23A, SEC24D, SEC31A, SEC61A1, SEC61G, SEMA3A, SEMA3B, SEPTIN11, SEPTIN2, SEPTIN9, SERP1, SERPINE1, SERPINH1, SERTAD2, SESN2, SET, SF3B3,
SGCE, SGSM2, SH3BGRL3, SH3PXD2A, SHC1, SHCBP1, SIX4, SKA2, SKI, SLC12A9, SLC17A9, SLC1A5, SLC25A21, SLC25A3, SLC25A6, SLC2A4RG, SLC39A13, SLC44A2, SLC7A11, SLC7A5, SLC9A7, SLC9D1, SLFN5, SLIT3, SMC4,
SMIM44, SMPD1, SMTN, SORCS2, SOS1, SOX12, SPARC, SPATA20, SPATS2L, SPCS3, SPON2, SPTLC2, SREBF1, SRMS, SRP9, SRSF1, SRXN1, SSC5D, SSR3, ST13, STC2, STEAP3, STMN1, STMN2, STX2,
STX5, SUB1, SUCLG2, SYNCRIP, SYNE3, TBC1D20, TBCD, TBX18, TBX2, TCF25, TCF7, TCF7L1, TCF7L2, TFG, TGOLN2, THBS2, TIMP2, TIPARP, TJP1, TMBIM1, TMED10, TMEM263, TMPO, TNFRSF11B, TNFRSF19,
TOB2, TOMM20, TOP2A, TOP2B, TOX2, TP53I11, TP53INP2, TPCN1, TPM3, TPM4, TPT1, TPX2, TRAM2, TRAP1, TRAPPC1, TRHDE, TRIOBP, TRMT9B, TRNP1, TRPM4, TSPO, TTC3, TUBA1A, TUBA1B, TUBB,
TUBB2A, TUBB3, TUBB6, TWF2, TXN2, TXNDC5, TXNL4A, TXNRD1, UACA, UBB, UBE2C, UBE2V1, UBL4A, UCHL1, UFM1, UGGT1, UNC5B, UQCRC2, USP21, VASN, VIM, VKORC1L1, VPS52, WARS1, WASF2,
WDHD1, WIPI1, WNT5B, XBP1, XPOT, XRCC5, YARS1, YBX1, YWHAB, YWHAQ, YWHAZ, ZC3H12C, ZDHHC2, ZFAND5, ZFTA, ZNF217, ZNF395, ZNF469
